Organism: Mus musculus (genes given as human orthologs)
Source: ChEA3 benchmark signatures
Content: genes that go up after a single transcription factor is knocked out, knocked down or overexpressed (GEO study)

Genes (360):
ABCD3, ABCG2, ABHD6, ACP3, ACTR6, ACVR1, ADAM9, ADGRD1, ADRB1, AFAP1L1, AHR, AHRR, ALCAM, ANK1, ANKRD37, APLNR, APPL1, APPL2, ARID1B, ARL4C, ARL6, ARMC8, ARMCX1, ARMCX2, ARRDC3,
ASNSD1, ASPN, ATG10, ATG4C, ATP10D, ATP11A, AVIL, BACE2, BACH2, BASP1, BCL2L15, BCO2, BMI1, BPNT2, C1QB, C1QC, CALCRL, CAMKK2, CAPN2, CASP4, CASP8, CAV1, CAV2, CBFB, CBLB,
CBR3, CCN3, CCNG2, CD164L2, CD33, CD48, CD69, CDC50A, CDK17, CDK19, CDK20, CDKN1C, CDKN2B, CH25H, CHN2, CITED4, CLEC10A, CLEC4E, CLEC7A, CLN5, CLTRN, CNEP1R1, CNOT6L, COL11A1, CORO2B,
CPD, CPE, CRISP1, CSNK1G3, CSRNP2, CTH, CTNNBL1, CTSC, CTSL, CXCL10, CXCL3, DAB2, DACH1, DACH2, DCAF12L1, DCBLD1, DCLK3, DECR2, DENND5A, DIP2C, DIRAS2, DISP1, DMRTA2, DNAJA2, DRAM2,
DTWD2, DTX3L, DUSP22, DYNC1I2, ECHDC1, EEIG2, EFR3A, EHD4, EMP1, EPM2AIP1, ERC2, ERMP1, ESYT2, ETNK1, FABP5, FAM110C, FAM168B, FAM219A, FAM221A, FBXO11, FBXO33, FBXO8, FGF13, FGGY, FGL2,
FNBP1L, FNIP2, FOS, FOXN3, FST, FYN, G3BP2, GAB1, GALNT1, GALNT2, GCNT1, GGH, GLCE, GLIS3, GNAI1, GPAT3, GPR137B, GPR34, GRB14, GTF3C4, HAL, HAPLN1, HECA, HELZ2, HIGD1C,
HMGN3, HOMER1, HPGDS, HPSE, HSPA1B, IFT70B, IL15, INPP1, INPP5F, INSM1, INTS2, IRF8, ISG15, ISOC1, ITFG1, ITGA6, JUN, KBTBD7, KCTD12, KDSR, KHDRBS3, KIF21A, KIF26B, KLHL2, KLHL27,
KLHL42, KYNU, LACTB, LAMP2, LBH, LDLRAD3, LDLRAP1, LMTK2, LPAR6, LPL, LRRC58, LY75, LY96, MAB21L1, MAGEE1, MAMDC2, MANBA, MAOB, MAP2K6, MAP3K1, MBD2, MBTPS2, MCTP1, MCUB, MDFIC,
MEMO1, MEX3B, MFHAS1, MID1IP1, MILR1, MLX, MORN4, MTMR7, MYADM, N4BP2L1, NALF1, NBEA, NCEH1, NECTIN2, NEMP2, NEURL3, NHERF4, NICN1, NIPA1, NLK, NLRP12, NLRP6, NLRX1, NOTCH1, NPEPPS,
NRBF2, NREP, NSMAF, NUDT4, NXT2, OLFM1, OLFM2, OLFML2B, OXSR1, P2RY10, P2RY14, P4HA2, PANK3, PARM1, PARP12, PAWR, PCMTD2, PCYOX1, PDE12, PDE3B, PDPK1, PGAP4, PHLPP1, PIK3C3, PIR,
PKD2, PLA2G7, PLCXD2, PLD4, PLEKHA2, PLOD2, POU6F1, PPARG, PPARGC1A, PPP1R3B, PRKAA1, PRKCI, PROM1, PRXL2C, PTGER2, PTGR3, PTPRF, RAB11A, RAB28, RAB33B, RAB3IP, RAB40B, RAB5A, RAB6A, RANBP9,
RAP2C, RAPH1, RBAK, RBM11, RBMS1, REEP3, RGS18, RGS7BP, RNF144B, RNF145, RNF19B, RNLS, ROBO1, RPRM, RPS6KA6, SATB1, SERINC1, SERPINB8, SGCE, SGMS2, SGPP1, SIX1, SLC12A2, SLC16A7, SLC23A2,
SLC25A24, SLC25A46, SLC26A1, SLC30A4, SLC31A1, SLC35D2, SLC36A4, SLC5A11, SLC66A3, SLC9B2, SLPI, SMAGP, SMIM13, SNAP91, SNRK, SNX14, SNX27, SNX7, SOCS2, SOCS6, SORL1, SPP1, SPPL2A, SPSB4, SPTSSA,
SPTSSB, ST8SIA4, STK39, SUCNR1, SUSD2, TANC1, TASP1, TBC1D19, TCF4, TCF7L2, TDRP, TESK2, TFCP2, THY1, TIFA, TIFAB, TLE1, TMX3, TRAPPC2, TRPC6, TRPV2, TSPAN12, TTC39B, TUBGCP3, UGT1A10,
USP38, VBP1, VEGFC, VWF, WASF1, WDR7, WWC2, ZBTB18, ZDHHC2, ZFYVE21

Experiment: POU4F1 KO MOUSE GSE19997 CREEDSID GENE 2947 UP
